BRD-K01360791
Homo sapiens, Harmonizome dataset LINCS L1000 CMAP Chemical Perturbation Consensus Signatures

Set type: small molecule perturbation
Association: gene-small molecule associations by differential expression of gene following small molecule perturbation
Measurement: gene expression by L1000 assay

Increased expression (311):
PRKACA, NPBWR2, EEF1A1, CLN6, DUS1L, TSBP1, KLK10, AVP, BMP8B, OR1A2, GSC2, KLK11, SNAPC2, RPIA, TEX261, EML3, PRPF19, CC2D1A, P2RY2, ZNF391, PCYT2, MAST1, SLC25A10, PTDSS1, CTBP2,
CCL23, SOX21, NAP1L4, MGST2, PGAP2, TRAF2, PPP1R26, S1PR5, SCARB1, AP2M1, PPDPF, C1orf35, FRS3, ZFP36L1, SEC14L3, PRDM8, IFNW1, RBM38, CARM1, EFNA2, CLUH, B3GAT3, ALLC, HGFAC, GRID2,
XRCC6, CD320, TUBB6, NELFB, ASCC2, KCNK7, ATAD3A, TJAP1, ALDH3A1, SLC12A9, CD1D, DHX34, PRSS50, FOXN1, CPTP, RNF126, TMEM8B, ARIH1, ZNF358, LCN1, ATXN3L, RNF208, GFRA3, USP4, TRAPPC9,
EMX1, ST3GAL4, ADPGK, CEP131, HSD17B1, BMP15, JHY, OPLAH, TRMU, FN3KRP, PRPF31, TXNRD2, SLC1A5, TMEM121, BOP1, GAL3ST1, PMAIP1, HROB, POU3F3, ATP8A2, TMSB10, PRKCSH, OVOL2, FAAP100, FGR,
AMHR2, PPIEL, EPN3, ZNF787, DDX4, SNRPD3, MYRF, ESRRA, LHCGR, CPSF1, GAS6, OXCT2, CSNK1E, FOXD3, SLC52A2, TOR3A, KCNJ10, FKBP8, HS3ST3B1, FETUB, AANAT, ARFRP1, MOS, STARD7, RNF123,
PSORS1C1, NR1H2, MPST, COLGALT1, GATA1, RAD23A, GRHL2, EXTL1, SUN2, WNT4, OPN3, DNASE1L2, ABCC2, KISS1, ZMPSTE24, TP73, CCDC9, TNFSF11, ARSA, CD19, TSPO2, PPBP, S100A6, VENTXP1, TSPAN4,
FAM53B, LTK, SGSH, KRI1, ENDOG, KLRF1, TWF2, CHAF1A, KRT81, RNPEPL1, DCAF11, HTR1D, MBD3, YIPF2, GUCY2D, TCF20, HKDC1, TNNT1, EML2, SLC2A4, PTDSS2, FEZ1, ZMIZ2, TSKS, TLR8,
FZD9, KCNE2, API5, GRIK4, NLRX1, KIFC3, PCNX2, RTL8A, TTC4, TIMM22, SEC11A, MAPK11, ADGRB1, AQP6, UBOX5, DIAPH2, PKP3, SPMAP2, ATP9B, TRIM46, ZNF185, GADD45A, SCRIB, DGKQ, CADM3-AS1,
SYNGR4, RAD54B, FURIN, RNF8, COX5A, PRRC2A, TMC7, AFG3L2, H1-10, MICA, BAIAP2, ATP11B, CUL9, NPFFR1, LINC03124, SLC6A3, SCRT1, VARS1, NEO1, OAZ2, NECAB3, MYBL1, PTPA, PTPN18, LPA,
ASB6, DNAJC4, CDH4, SLC38A12, ATG3, SPOUT1, UNC93B1, SLC47A1, FOXJ3, KIR3DL1, NUCKS1, POMZP3, PEX10, PLOD3, RRP9, CRYBA2, HK1, MSLN, NR5A1, DOK3, BPHL, BRD1, EPB42, SLC25A42, TACR3,
TOLLIP, CFAP46, SDC1, RMDN3, TMEM158, MPZL2, GRK1, NCR1, OR1F2P, PIDD1, HSF1, TGM3, DSTYK, PCSK7, CA6, CDT1, IDUA, WNT3, FASTKD4, TOP6BL, HAL, AGO1, TBC1D22A, GRM7, DOHH,
PANK2, TGOLN2, PLEKHA6, TPSD1, AFDN-DT, GJA5, MAN1B1, MLLT1, FGF22, TMEM134, TUBGCP2, GFOD1, SDC4, NRGN, MOGS, STX11, SOX14, SRM, CCHCR1, ADGB, DPM3, BSCL2, CINP, SLC48A1, ELOVL1,
RFNG, TSPAN14, MYO3A, PICALM, DISC1, XPO6, CHRM2, CSK, MTERF3, PPP1R17, NTN1

Decreased expression (232):
RPS10, TCEAL9, ZNF423, TMEM135, SEM1, SERTAD3, ZNF292, ANKRD17, WDR19, COPZ2, NXT2, ARL3, ADAM12, TAF9, CDKL3, STARD13, TTC33, IFT22, LRRN3, HAND1, ZBTB1, TMEM267, DUSP10, APAF1, KIAA0586,
ALDH18A1, NAP1L3, EXTL2, PCF11, NR1H3, CDK7, HMMR, TRAF1, RPS18, IQGAP2, ODAD2, ALG13, LAMTOR3, SEC23IP, PLTP, CTSK, UBE2B, PCDHA2, PSME3IP1, GPX3, UBE2K, ARMCX1, ARMCX3, BPTF, ITPR1,
SLC1A3, DNM3, TRDMT1, MCCC2, CAPN7, SDHAF3, LRRC32, CEP162, ATP5PO, RPA3, MED17, LUM, SLC7A6, G3BP2, MSH3, TAF7, XRCC4, TXNL4B, DICER1, ARHGAP12, PAMR1, ZMYND11, SYCP1, GPR85, RHOH,
GLMN, HIBCH, TMEM50B, ARL6IP5, TSPYL4, INPP5A, NR2C2, CCN3, FGF1, ZNF345, PEX12, KCNJ14, MREG, TPCN1, ASPN, BCL9, C1orf54, ZMYM5, RAD51AP1, PNRC1, CXCL10, FAM13B, WDR48, FAIM, BEX1,
EYA3, KLF9, WDFY3, WAC, PIK3R3, ACKR2, CPD, HMGN5, MLLT10, MARCHF3, ATP8B2, CAMKMT, CCL17, CARD8, CACNB4, MAGEA10, STMN2, ATG12, MEOX1, ITGAV, ERC1, TPBG, ZCCHC10, ABITRAM, DNAJC12,
THUMPD1, CRYAB, SULF1, CCL22, NAT1, SH2D1A, ZNF267, RAB9A, BBS7, JAM2, STRN3, MAP1A, H2BC3, DCAF6, DCTN6, TEFM, SPP1, MFAP3, PDHX, MXRA8, GOLPH3L, DAD1, CCNH, EPCIP, BDH2,
HIKESHI, VIPR2, ABAT, UIMC1, POLG2, CD53, ZFP30, RAB28, PHF21A, EPM2A, CSNK1G3, IL21R, CLDN5, GLT8D1, PRPSAP2, CDR1, MSR1, HES1, OSER1, STAG3, PRPF38B, PIK3R1, RPL32, ZNF197, FTO,
CA8, LIMA1, POU4F2, SMG1, PPP3R1, MS4A4A, NUMB, LY96, PSD3, TRIP11, ATP7A, SGCB, ENTPD1, ZFYVE26, YEATS4, ZC4H2, PSG7, BRAF, ATG5, ZNF529, ADK, YAF2, BBIP1, CFAP74, HOXB3,
ICAM1, MGAT4A, ATF6, MATR3, SAP30, SOS1, MOSPD2, RRAGD, ANKRD49, GHITM, AOC4P, BBOF1, ATP1A2, RB1, TIGAR, KLHL3, CASD1, FBXL14, ACYP2, MSRB1, PPP1R12A, ZNF222, CTSC, BEX4, MED21,
AP3B1, DNAJC15, ORC3, RPAP3, IFT20, BNIP3L, SLC17A5
